Gene set: CPC006 NCIH2073 6H-curcubitacin i-10.0
Species: Homo sapiens
Database: Enrichr library LINCS L1000 Chem Pert
Set type: genes differentially expressed after treatment with a drug or compound
Resource: https://clue.io/

Up-regulated or higher (156):
ABR, ACOX3, ACTG1, ACTL8, ADAM28, ADH5, AGO1, AK2, ALG12, ANGPT2, ANKRA2, ANP32A, APEH, APOE, ARHGAP12, ARHGEF10, ASB4, ASMT, ASRGL1, ATP2B1, ATP5F1D, ATP6V0E1, ATP6V1E1, BAHCC1, BMP3,
BUB1, C2CD5, C2orf68, CA14, CA3, CA4, CACNG4, CACNG5, CARMIL1, CAV1, CAV2, CAV3, CCDC25, CCL19, CCL25, CCND1, CCR9, CD6, CDC25B, CDC40, CDH3, CDHR1, CDKN1C, CEP72, CEP76,
CETN1, CGREF1, CHRNA6, CHRNA9, CHRNG, CIB2, CLDN7, CNMD, CNPY2, COL1A1, COL4A3, COL8A2, COPZ2, CPD, CROCC, CT62, CTBP1, CTIF, CYP2W1, DBH, DCAF10, DCTD, DDIT4, DENR, DEPDC1,
DKK3, DLEC1, DNAH3, DNTTIP2, DPT, DUSP3, E2F2, EDA, EGFR, ELAVL1, EMC7, ERLIN1, FASTKD2, FBXL12, FERRY3, GAA, GABRB3, GCLC, GLP2R, GPN2, GPR22, GPR65, GRIK1, GZMA, H2BC3,
HACD3, HAS1, HAUS5, HDAC6, HEMK1, HIRA, HMX1, HNF4G, HNRNPH2, HRC, HS6ST1, HSD17B11, HTR5A, ILK, IRS4, ISYNA1, JPT2, KLHL27, KXD1, LAP3, LDB1, LOC644450, MAIP1, MCM3, ME2,
MIR9-1HG, MPIG6B, MYBL2, NOS3, NPRL3, NRF1, OXSM, PLCE1, PMM2, PPARG, PPFIBP1, PTK2B, PWP1, RAD50, RBM15B, RBM6, RHEB, SNCA, STAT1, STK10, STX1A, TANC2, TBC1D1, TCERG1, TNK2,
TP53, TRIM13, UBQLN2, UTP25, VWA7, WASHC3

Down-regulated or lower (71):
AGGF1, AGPAT1, ALDH1A2, ANAPC5, ARHGAP26, ARL1, ASGR1, ASGR2, ATP5MJ, ATP8B2, CALM1, CDC16, CDC42BPA, CDK16, CENPC, COL6A1, COPB2, COPE, CORO1A, COX7B, CPOX, CTSD, CYLC1, DEGS1, DSN1,
EED, EID1, EML3, ENSA, EPAS1, ETF1, ETV5, GM2A, GMIP, H2AC6, HAUS7, HIF1AN, HOXD10, IDH3G, IL1R1, ISG20L2, KCND3, MCTP1, MPP3, MSH6, MTA1, NOTCH1, NR4A2, NRIP3, OGDH,
OR7A5, OXCT1, PGGT1B, PKLR, PLPP3, PPID, PPWD1, PTPN13, REEP4, RPA1, RPS16, RREB1, RXYLT1, SKIC2, STAT5B, TUBB6, XBP1, ZNF10, ZNF586, ZSCAN12, ZYX
